# GSE149264,GSE149267_4_v_1_trp53_mouse

Organism: Mus musculus (genes given as human orthologs)
Source: Harmonizome dataset RummaGEO Gene Perturbation Signatures
Set type: gene perturbation
Association: gene-gene perturbation associations by differential expression of genes across RNA-seq samples from NCBI GEO
Measurement: gene expression by RNA-seq

wt late 2 cell rep embryo tag mouse vs trp53 mz ko late 2 cell rep embryo tag mouse (RummaGEO, )

Increased expression (489):
AAR2, ABCC2, ACADVL, ACOT13, ACTN1, AFF3, AFP, AFTPH, AK2, ANO1, AP1S3, AP4S1, APELA, APOO, ARAP2, ARHGEF19, ARHGEF3, ARPC5, ARPP19, ART1, ASH2L, ATP5F1D, ATP5F1E, ATP5IF1, ATP5MC3,
ATP5ME, ATP5MF, ATP5MJ, ATP5MK, ATP6V0B, ATP8A1, ATXN7L1, B4GALNT4, BAG1, BASP1, BATF, BCAS2, BCKDHB, BIRC2, BLOC1S6, BLTP3B, BRI3BP, BUB3, C11orf58, C18orf63, CACUL1, CALM3, CAPZA1, CAPZA2, CARNMT1,
CBR1, CC2D1A, CCDC127, CCDC172, CCL24, CCR4, CCS, CD6, CDC123, CDC16, CDCA3, CDKN1A, CEBPG, CEBPZOS, CEP104, CEP131, CEP19, CEP290, CEP97, CHCHD4, CHMP2A, CHPT1, CHRNA10, CIITA, CIMAP1B,
CISD2, CISH, CLIP2, CLPTM1L, CLTA, CMC2, CMPK2, CNOT6L, COMMD4, COMMD6, COMMD7, COMMD9, COQ8A, CORO1A, COX19, COX4I2, COX7B, COX7B2, COX8C, CPNE8, CRELD1, CRLS1, CRYGS, CST6, CTDSPL,
CTNNAL1, CUTC, CXCL9, CYB5B, CYC1, CYCS, CYSTM1, DBI, DCTN5, DCTPP1, DCUN1D1, DCXR, DDX4, DEPDC1, DKKL1, DLL3, DNAH3, DNAJC1, DNAJC19, DNAJC2, DNAJC21, DNAL1, DNASE2, DNM1L, DPH3,
DPP7, DPYS, DTYMK, DYNLRB1, DYNLT2, DYRK4, E2F6, ECSCR, EEIG2, EFCAB11, EFHD2, EGLN1, EIF1B, EIF4EBP1, EN2, ENTR1, ENTREP1, ERP44, ETFB, EVA1B, EVI5, EXTL2, FADS1, FAM110C, FAM110D,
FAM168B, FAM199X, FAM3C, FBXO2, FGF17, FKBP10, FKBP11, FLVCR1, FOXRED2, GALNT4, GFER, GMFB, GNB1L, GOLM2, GOLT1A, GORASP2, GPATCH11, GPR108, GPR146, GPR37L1, GPX4, GREP1, GRK6, GTSF1, GXYLT1,
H2AJ, HADHB, HEMK1, HIGD2A, HLA-DOA, HMGB1, HMGCR, HMGN1, HORMAD2, HRAS, HSBP1, HSD17B2, HSP90B1, HSPA13, HSPD1, HSPE1, HTATSF1, HYPK, IER3, IFFO2, IMPA1, INA, INAFM1, INSL6, ISCA1,
ISY1, JSRP1, KCMF1, KCNG1, KCNK18, KDELR2, KHSRP, KIF5A, KISS1R, KRAS, L3MBTL3, LAMTOR3, LAMTOR5, LATS1, LCK, LFNG, LIAT1, LIN28B, LIN37, LONRF1, LRP2, LRRC58, LSM8, LYPLA1, MAEL,
MAF1, MAGOHB, MAP4K5, MAPK8, MBOAT1, MCCC2, ME2, MED17, MEN1, MEP1B, METTL26, MIF, MIX23, MMADHC, MOB2, MORN5, MPHOSPH8, MRAP, MRPL11, MRPL16, MRPL28, MRPL30, MRPL36, MRPL39, MRPL42,
MRPL9, MRPS11, MRPS18C, MRPS21, MRPS26, MRPS9, MTCP1, MTERF4, MTFR2, MTLN, MTX2, MYL12B, MYL6, MYO10, MYRFL, NADK2, NAGS, NAPG, NDC1, NDUFA12, NDUFA5, NDUFAF2, NDUFAF3, NDUFAF4, NDUFB10,
NDUFB5, NDUFC2, NDUFS4, NDUFS6, NECTIN3, NET1, NME6, NQO2, NSMCE1, NUCB2, NUDT19, NUDT22, NUDT9, OR9A2, ORC2, OTUD4, OTULIN, OXCT1, PABIR2, PACRG, PAFAH1B3, PALM3, PAM16, PARD3, PARP8,
PCBD2, PCGF6, PCID2, PCSK4, PET100, PEX11B, PFDN1, PFDN4, PGP, PICK1, PLA2G10, PLA2G1B, PLA2G2C, PLAAT3, PLPP1, PMPCB, PPIL3, PPP2R2D, PQBP1, PRDX5, PRELID3B, PREPL, PRORP, PRRC1, PRSS36,
PRSS38, PRXL2B, PSMA7, PSMB10, PSMC4, PSMG1, PSPH, PTCD2, PTPN12, QNG1, QSER1, RAB11A, RAB14, RAB2A, RAB3A, RAB3IL1, RAB3IP, RAD17, RAD21, RALA, RALY, RAP2C, RASGEF1C, RBM18, RELT,
REXO2, RFC4, RFLNB, RFXAP, RNASEH1, RNASEH2C, RNF115, RNF13, RNF14, RNF149, RNF214, RPE, RPL3, RPS3A, RSU1, S100A10, S1PR5, SARS1, SEC11A, SEC22B, SEC62, SECISBP2, SECISBP2L, SELENON, SEPTIN11,
SFR1, SFXN1, SH3RF2, SHARPIN, SHCBP1, SHLD3, SIX4, SKIC8, SLC10A6, SLC35A3, SLC35B4, SLC35D1, SLC45A4, SLC4A10, SMAD4, SMDT1, SMIM10L1, SMPDL3B, SNN, SNRPN, SNX18, SPCS2, SPINK2, SPMAP2L, SPRED1,
SRD5A1, SRPK2, SSB, SSBP1, STPG4, STRAP, STRN, STX18, SUCLA2, SUCLG1, SURF1, SUSD3, SYCP3, TAF7L, TDP1, TECR, TEKT2, TEX12, TFAM, THOC7, TIMM13, TLCD1, TMED2, TMED4, TMEM127,
TMEM128, TMEM130, TMEM141, TMEM145, TMEM147, TMEM18, TMEM183A, TMEM237, TMEM242, TMEM258, TMEM267, TMEM40, TMEM41A, TMEM50A, TMEM63A, TMX3, TNNI2, TNS1-AS1, TOX2, TPMT, TRAPPC13, TRAPPC5, TRIAP1, TRIT1, TRPT1,
TSPAN31, TTBK2, TTC3, TTLL9, TUBA1B, TUBA1C, TUBGCP2, TXNL1, UBE2E3, UBE2F, UBE2J1, UBE2K, UBE2U, UFSP2, UPF3B, UQCC2, UQCRB, UQCRH, VDAC3, VPS36, VPS4B, VTCN1, WARS2, WDHD1, WDR12,
YARS2, ZBTB7B, ZC3H15, ZCCHC17, ZCWPW1, ZFAND3, ZKSCAN4, ZNF239, ZNF24, ZNF644, ZNF664, ZNF770, ZNF865, ZNRD2

Decreased expression (432):
SEC61A2, FOXR1, HAUS7, PHOSPHO1, CMTM2, KIF18B, CTPS1, EXOSC10, RMC1, ZNF217, TBL3, ATF2, MIER3, GCK, FOLR1, STMN3, LCLAT1, KPNA2, RAB1A, KIF22, RRN3, GLUL, NUP155, FBXO16, NSUN5,
CDK2, CPN1, ABCC9, UBAP1, RAB5A, ACOT8, WDR44, MED29, CPSF6, LRRC69, CTSC, POLR1E, CDC20, EIF4A3, AMMECR1L, PLCD4, CUL4B, WFDC3, QPCTL, ABHD17A, CNPPD1, NUP214, SERINC3, NUFIP2, TRIM13,
CTNNBL1, ARID5A, CCDC186, SMYD3, MYBBP1A, POLR3A, RANBP10, ERCC6L, LARS2, MYBPC1, SUMO3, FEM1C, MSANTD5, CFAP58, RECQL5, NOPCHAP1, PCNA, TMEM231, PEMT, WDR72, CCNT2, MAN1B1, GPR161, GMEB2, ZNF281,
ULK1, UBXN11, FBXO15, TERF1, RAB2B, RBM42, SF1, FCGBP, TMEM50B, UTP15, EBF4, FUBP1, RRP9, RIMKLB, HIRIP3, NES, PGM3, NUFIP1, CYP11A1, RNF11, AKAP1, RBM15, CKMT1B, C2orf81, DCAF12,
GPD1L, CSTF3, TOX4, PPM1D, KPNA1, NUDT15, CHKA, QTMAN, SUPT20H, SARDH, NOLC1, RPS27A, PLPP3, NUB1, ARIH2, FCRLB, MAD2L1BP, SLC23A2, DUOXA2, TNPO3, TMEM39A, SUPT5H, TK1, EEF1D, GTF3C5,
EIF3F, AFF1, FILIP1L, RAB39A, STRIP1, TLCD2, RNF4, AKAP8, ATG14, GNPNAT1, SON, HSPH1, ARID5B, HNRNPA2B1, L3MBTL2, PWP1, ITPKC, TBC1D12, PUSL1, KLHL14, PTPRC, RXRA, SH2D3C, BCLAF1, JMJD6,
DTL, ZC3H12A, AEN, TXLNA, INPP4B, CTH, EXOSC2, SAP30BP, WDR77, EIF4A1, FGF18, SLC25A28, NOC3L, ZNF512, TIPRL, FUNDC1, ZNF707, B4GALNT2, DIMT1, RABGEF1, PREX2, WDR18, CFAP69, RSBN1L, GPAT3,
KATNA1, DYRK3, OSER1, CIRBP, ADGRL4, CDK1, CNOT9, SF3B1, ZFP36, G3BP1, RYBP, KDR, GDAP2, KLHL24, GTF3C1, PHF23, ELOA, RFPL4B, PRC1, SLC34A2, PTP4A1, CFL1, KCNK6, CYBRD1, LSG1,
SLC5A6, OR6S1, KLHL11, DUSP8, NR2C2, PNLIP, ORAI1, PAH, GNPTG, SFI1, RLIM, MAPK15, SGO2, GGT6, DDIT3, NF2, CMTM6, PTBP1, BZW2, SLC16A1, PIEZO1, RBSN, NIFK, ESCO2, KARS1,
ALMS1, ZBTB49, SLC4A11, KLF11, SLC10A3, EIF3H, CCDC60, TMEM201, SKA2, POLR2D, ADGRB3, NASP, HAX1, PRPS1, JRK, MAT2A, FOXJ3, TIMMDC1, AIRIM, KCTD10, TMEM170A, NR5A2, GADD45A, TLK2, UBTFL1,
SLC19A3, MKRN2, RBBP4, SMIM40, TPM3, CDCA5, LRRC24, SUPT6H, ZMYM6, PLA2G15, TIGAR, CCDC86, BECN2, TNFRSF12A, KIF20A, HIPK1, IMP3, TFEB, CCT6A, COMMD5, XPNPEP1, KLRB1, RSRP1, CDC45, DDIAS,
CTSB, SLC25A14, ZMYM1, UBE2O, KLF17, PMM1, PEDS1, ARRDC1, CCDC117, ATP6V0C, UBE2H, SLC39A4, NELFA, MED26, BZW1, SLC71A1, PTTG1IP, EIF2B4, HSD11B1, TCTA, MED21, SH3KBP1, PRMT6, CALCOCO2, CUL3,
HDAC1, NOP2, CSNK1E, RBM8A, TGS1, NELFCD, EML3, VHL, UBE2C, ELL2, POLDIP3, NTMT1, TOMM34, GNL3L, AMBRA1, QARS1, TRIM28, HINFP, SUV39H1, CDC5L, ANLN, ASF1B, KPNA6, OAT, WDR45,
STAU1, ZNF207, CCDC137, KIF2C, PRMT2IP, FRRS1, MAFK, PAPOLG, SMARCAD1, KLHL7, SORD, ZNF407, ZNF296, USP22, CREBRF, ZNF704, HSPA8, TSEN2, TNPO2, EI24, ATL3, LONRF3, PCYT1A, YTHDF2, PTDSS2,
DHX8, RB1CC1, RPRD1A, ZNF775, INTS4, PRPF39, SLC6A5, PDXK, ZSWIM1, GRWD1, LENG8, NOM1, PHRF1, GTF3C6, LMX1A, KRIT1, GTPBP3, SPIC, DMRTB1, TMEM158, DCLRE1B, TBCC, MIGA1, DDX56, ATP13A1,
SLC16A6, WSB1, PSAP, LENG1, C19orf25, DUSP14, IFNAR1, ARMC7, BARD1, ARL3, NCBP1, NXF1, ZFAND2A, GNGT2, PYM1, RMP64, WDR37, RBM14-RBM4, SERTAD1, UBE3A, NEMP1, MAP4, ABT1, SRR, NLRP12,
RETREG3, MEPCE, TSC22D4, PRRX2, SIRT7, YTHDC1, PLIN2, CORT, TPRN, UBAP2L, TUBB4B, PIM1, NETO2, STK32A, ZDHHC3, ANKFY1, SOD2, FCGR1A, STK38L, C12orf43, ZSWIM3, DCUN1D3, OTUB1, MICALL1, AOC3,
PGCKA1, ABHD6, FBXL8, CS, BABAM2, NEURL2, ZNF791

Study: GSE149264, GSE149267
Link: https://rummageo.com/term-search?q=GSE149264,GSE149267
